# Arbutin_NCI-H1573

Organism: Homo sapiens
Source: Harmonizome dataset Tahoe Therapeutics Tahoe 100M Perturbation Atlas
Set type: drug perturbation
Association: gene-drug perturbation associations by differential expression of gene following drug perturbation
Measurement: gene expression by RNA-seq

Arbutin perturbation in NCI-H1573 cell line (Tahoe Therapeutics)

Increased expression (100):
LDHA, MCL1, RPL3, PLEC, EGFR, MYH9, GCLC, CES1, PHLDA1, PCBP2, NDRG1, FTH1, EEF2, ARRDC3, HDLBP, HYOU1, TBC1D22A, SRRM2, ERRFI1, UBC, ADAR, TOP1, NPTN, SMAD3, GPRC5A,
TXNRD1, GNPDA1, DNAJC3, SLTM, PPP1R15A, EGLN3, APLP2, HNRNPA1, MSN, YTHDC1, DSCAM, SLC6A6, GRB10, SAMD4A, CYP24A1, OGT, KRT18, FHIP1A, DDX17, AGO2, RPS4X, CSDE1, CNOT1, PTEN, CANX,
GLS2, CAMTA1, HOOK2, SLC5A3, DYNC1H1, SOD2, TSC22D2, KCNMA1, LAMB3, TNIP1, MKI67, EIF4H, TMTC2, ATP11A, AGAP1, CCNL1, MGAT5, HNRNPDL, RPL4, BRD2, BCAR3, ZNF638, DOCK5, LANCL2, NFKB2,
CTTN, SRSF5, TPM3, HIVEP2, MAP4K4, HLA-A, HDGF, SLC9D1, IGFBP3, HNRNPA3, SLCO4A1, RABGEF1, GIGYF2, PDIA6, RUNX1, VEGFA, MACF1, STK24, YEATS2, RPL18A, ADAM17, ARHGEF12, SLC2A1, GSK3B, MIDEAS

Decreased expression (100):
GAPDH, TMSB10, PTMA, MT2A, TPT1, S100A10, HSP90B1, HSPA5, FTL, RPS24, CAV1, SEC61G, ACTG1, IER3, CD55, RPLP1, RPL35A, COXFA4L3, PTGS2, H1-0, HSP90AA1, RPL34, RPS25, ZMYND8, CSTB,
BTG1, CALM1, RPL12, CEACAM6, RPL31, RPS8, S100P, CST3, RPS6, THSD4, RPS27A, GM2A, STC1, HMGA1, AKR1C1, RPL36A, NF1, RPLP2, RPLP0, MT1X, WSB1, YWHAB, IGFBP5, RPS29, KDM3A,
ASPH, ATF4, RPS21, S100A11, RPL37A, CCND1, KMT2E, RPS23, NFE2L2, CCNI, ATP1B1, RPS19, AREG, ARID4B, WASF2, ENO1, S100A6, SCD, IFI6, EGR1, BZW1, AGR2, S100A9, RAP1B, CEACAM5,
HILPDA, RPL38, PDE8A, VDAC1, RPL5, RPL19, RPS27, RPS14, SLC25A37, ANKRD37, PNRC1, LOC102724023, NUCKS1, HERC4, TRIM56, LOC112694756, NIPBL, CUX1, EMP1, CAV2, MYO1E, ADNP, ARPC2, KPNB1, PHLDB2
